# CPC006 HA1E 6H-importazole-60.0

Organism: Homo sapiens
Source: Enrichr library LINCS L1000 Chem Pert
Set type: genes differentially expressed after treatment with a drug or compound
Resource: https://clue.io/

Up-regulated or higher (199):
ABCA4, ESR1, ACTG1, CCDC144A, PTGDR, CD47, DHRS7, SYK, CBLL1, TRIM13, SMC1A, ATG9A, KAZN, GINS4, EIF3B, ZWILCH, TANK, PSMB5, ANP32A, ALG12, RMC1, BMP7, DLEC1, FBXL12, CCN2,
ABHD2, DDIT4, CASP1, ADCYAP1, ATP2A3, CARMIL1, ATXN10, DICER1, ZXDB, NOS3, FERRY3, DERA, GPR22, MNAT1, CENPS, UBQLN2, DNAJC6, ADH5, SH3BP5, OR2B2, BHLHE40, MVB12B, C5, CDH3, PLCE1,
PPP1CA, TCF3, GYS1, ATP2B3, AGO2, DXO, CCR9, BMP3, PLSCR2, CA4, GFAP, CFH, AP2S1, POLE2, ENDOU, CT62, APOE, CCHCR1, DYNC2LI1, UBE2C, CDC14A, JPT2, FOXRED2, FBXO9, ATXN2L,
CNPPD1, APRT, COPS7A, KCNJ12, AQP1, GALNS, CGGBP1, MAIP1, RANBP2, BTF3P11, RBM15B, AMACR, NOP14-AS1, ZWINT, CNPY2, IL22RA1, INHBE, HUNK, HDGFL3, DYNLT1, WASHC3, CACNB2, NFKBIB, DDX31, DDX28,
MAGED2, GPATCH1, CCDC106, LAMB4, APC, HNF4G, CDC45, NRF1, CDK4, CHAT, CAT, HSD17B11, RAD51C, HUS1, BCL10, ALDH3A2, HDAC6, ZXDC, KAZALD1, RFX1, AP1M2, CAPG, ATP2C1, KNL1, HEMK1,
PHKB, HLF, CLN8, DRD2, ITGA7, CPD, SLC29A1, DNAI2, CAV2, ARPC2, CDC40, SLC26A1, ARID5B, RAB3GAP1, KHSRP, VWA7, DDX18, CEP76, CTF1, NR0B1, GTF2H2B, CREB3L1, ABCA5, GSTA3, DPM2,
NPRL3, PTPRJ, FOXC2, ALG8, TCOF1, EIF4E2, GABRB2, ADCY2, CD84, CLDN7, NOL3, TAOK1, ATP5F1D, RFC2, BNIP3L, CCL25, ARHGEF3, TM4SF1, HAVCR1, RHOV, PLS1, OAT, EMC7, CHMP4A, PUDP,
ZNF287, GIPC1, LSM14A, COL4A6, CHMP6, ABCA6, NR0B2, CTSB, PRPF18, ANXA11, PTK2B, BCKDK, DTNA, HSP90B1, COLGALT2, TMT1A, LOC145678, ITFG2, SNCA, ASRGL1, AURKA, DYNC1LI1, PAX4, MPC2

Down-regulated or lower (143):
ABCB8, ABCC8, ABCD3, ACOX1, ADAM17, ADAMTS2, ADCY2, ADGRB3, ADGRF5, ADK, AGK, AKTIP, ALDH6A1, AMELX, AMOT, AMPD2, AMZ2, ANK1, ANK3, ANKRD10, AOAH, APEX1, API5, ASGR2, ATP2C1,
ATP5MG, ATP6V0C, ATP6V0E1, ATP6V1D, B4GALT7, BABAM2, BAIAP3, BBIP1, BEND5, BMAL1, BTN3A3, CA12, CACNB1, CALB2, CAMK2B, CAPNS1, CAPRIN1, CCDC28A, CCNC, CCR2, CD163, CD55, CD68, CDC27, CENPE,
CHD7, CLDN18, CNNM3, CNOT4, COL1A1, COQ8A, COX5A, CRB1, CREBBP, CREM, CRHR1, CRHR2, CRNN, CSGALNACT2, CTR9, CUEDC1, CYB5B, CYP1A1, CYP3A43, DDR1, DDX17, DDX3X, DEFB1, DGCR5, DGKZ,
DHRS7B, DLG4, DLGAP5, DNAH3, DPH2, DPH5, DRAM1, DTX2, DUSP1, EEF1A2, EGFR, EGR1, EHD3, EID1, ELAVL1, ELOA, ELOC, EML3, FABP6, FDFT1, FGA, FLAD1, FUBP1, GABRR2, GATA2,
GATA4, GFI1B, GNAS, GOLPH3, GORASP2, GPRASP3, GRIN1, GSTZ1, GTF2E2, HFE, HSD17B12, IFRD1, ITGA2, KAT6A, MAPKAPK2, MAPKBP1, MUC1, MYLK, MYO1F, NFIB, NGRN, NUP62, NUP93, NUS1P3, PHKG2,
POP4, PPARG, PPWD1, PRL, PRR5, PSMD9, QTMAN, RAC2, RECK, SKIC2, SLITRK2, SMYD3, STAT5B, TBP, TEAD3, TP53BP1, ZNF10, ZSCAN12
